CPC006 SW948 6H-dorsomorphin dihydrochloride-10.0
Homo sapiens, Enrichr library LINCS L1000 Chem Pert

Set type: genes differentially expressed after treatment with a drug or compound
Resource: https://clue.io/

Up-regulated or higher (54):
ADAMTS8, ADH5, AHCYL2, AMDHD2, ANGPT2, APOA1, ARIH1, BABAM2, BCLAF1, CARMIL1, CCND2, CDX1, CEP97, CLOCK, CTSZ, CYP51A1, DDIT4, DECR2, DPYSL4, EDEM3, EHD2, EI24, EPS15, EPS8, ERG,
FAM234B, HNRNPA3, HSPG2, IFT81, IL27RA, ITCH, ITGA2B, JUN, LGI1, LINC00472, LOX, MIS18A, NOTCH1, NPBWR2, NR2F6, NRG1, P2RY13, PDLIM4, PMP22, POU3F2, PTPRJ, RNF34, SUB1, TM4SF1, TNFAIP8,
TRIM13, UBAP2L, UTP14A, WASHC3

Down-regulated or lower (49):
EGFR, HNF4A, CHL1, EHMT1, TSPAN6, RREB1, HFE, EML3, CHMP6, BAD, AQP1, CORO1A, SKIC2, NPEPL1, ELF5, ARIH2, PKLR, UBE2L6, AICDA, GDPD5, ERBB3, CCL5, RNH1, CENPC, CDK9,
CYFIP2, ICAM3, CHIC2, GNPDA1, HSPH1, AGL, GFER, TWF2, REEP4, DLEC1, TP53, H2BC8, CD63, RPA1, FGFR2, POP4, SOX11, RPL18, CDC25B, RPL39L, HPRT1, INPP1, ZNF586, SCP2
